Set: BRD-K37372998_6-amino-1-benzyl-3-methyl-5-nitroso-2-thioxo-2,3-dihydropyrimidin-4(1H)-one KAJ-8_VCAP_6.0_h_10.0_um
Species: Homo sapiens
Database: Harmonizome dataset LINCS L1000 CMAP Signatures of Differentially Expressed Genes for Small Molecules
Set type: small molecule perturbation
Association: gene-small molecule associations by differential expression of gene following small molecule perturbation
Measurement: gene expression by L1000 assay

Increased expression (21):
1060P11.3, AURKB, CD300A, CD93, CHAC1, CLEC2B, CORO1A, CP, FABP5, ICAM2, KDM5D, LRRC15, MCM5, PECAM1, PMAIP1, POSTN, PRKX, RARRES2, RGS1, RRP12, TGFB3

Decreased expression (23):
ANKRD12, AQP3, BASP1, BCL6, CFD, CST3, CSTA, ENC1, GCLC, GOLGA8A, IGFBP2, IRS2, KYNU, LITAF, PGAP3, RAB31, SEMA3C, SERPINA3, TLE1, TMT1A, TNFSF10, UGDH, WNT5A
